A-VN-1203-2004(H5N1)_Day2-10^2pfu_22074594_GSE33263
Homo sapiens, Harmonizome dataset GEO Signatures of Differentially Expressed Genes for Viral Infections

Study: GSE33263
Link: http://www.ncbi.nlm.nih.gov/geo/query/acc.cgi?acc=GSE33263
Set type: virus perturbation
Association: gene-virus associations by differential expression of gene following viral infection
Measurement: gene expression by microarray

Increased expression (300):
YPEL5, PYCR2, TP53BP1, MAP4K1, RLIG1, PCK1, PABIR2, ST6GAL2, UBE2A, TBR1, ZNF615, DCN, IFNAR1, DGCR6L, WNK3, PDP2, MRPL15, TMEM14A, ILKAP, HSPA8, LFNG, ATG10, INTS9, ATXN10, TOX2,
KLHDC7A, ZNF436, PSTPIP1, ING2, GALE, MOGAT1, LOXL1, RASSF7, NSG2, PDE6B, THUMPD2, MLLT11, NAV1, LIMD1, TEK, S100A3, FKBP1A, IFI44, TMEM171, R3HDM1, CXCL17, PCDH10, RPL3L, PDE12, CCDC148-AS1,
CTSF, QPRT, TBCCD1, TRPM1, NCOR2, ING4, YY1, FARP1, STEAP3, ATP1A4, SLK, GCGR, GSTK1, DNAJA3, NR1D1, FGF5, ESR2, TUT4, PCYT1B, PUM3, SRPX2, SNAI2, PPP1R15B, DTNBP1, PPIE,
MID1IP1, RPA1, TLK2, COG5, ZC3H12C, VPS36, DTX2, CLEC4D, CACNA1B, PRDX2, GPR180, PKM, ETF1, RPS6KA2, DPP6, CA5B, MRPS25, STAT1, TEKT2, LOC100129831, SURF4, MRPL2, CCDC187, TMPRSS11B, TSLIG3B,
LOC728147, NUDCD2, GLI3, LYAR, RPH3AL, TEX56P, CPLANE2, ZNF517, TSPYL1, CDCA5, SSRP1, RGS13, MMP8, AP1AR, IPO8, NPM1, PRKCI, NUDT21, APLN, B3GALT1, SHC3, PDS5A, IDI1, GRID2, PRELID3B,
PRC1, BOD1L1, ATP5F1A, LY6H, TAAR5, ICA1L, BRIP1, ZNG1A, NXPH1, SLC1A4, CENPE, IMPG2, PPIP5K1, ADAMTS13, LHFPL6, ZNF791, TRIM52, GABRB1, GNAI2, SEC14L2, IRAG2, MUC19, ROPN1, SPATS2, EIF3M,
DOCK5, SMG7, NFE2, NDUFAF7, TM4SF1, GALNT10, DNAJC6, CDK5R2, TRIM25, CD4, SH2D1B, FARSA, USP21, SMARCC2, TSPAN18, MMRN1, DOP1A, NCS1, EOLA2, ICAM5, UGT2A1, LTB4R, LOC100130051, PPP1R9A, MITD1,
PPP3CB, ACAD8, MAP3K14, TMPRSS2, PLEKHG6, NCAN, MAGEB5, NAP1L4, OGFRL1, WNK1, NCOA5, HAMP, TIFAB, TPM3, CPLX2, FKBP4, TSFM, ABCA4, HSP90AA1, MORN3, PRM1, HNMT, PRR16, DMAP1, UTP6,
EXOSC8, MAK16, PSMA4, ENTHD1, CEP350, NSMCE1, HLA-F, LTC4S, TLN1, BCAT2, SLFN12L, CYP4Z1, PDCD6, NPTX2, B3GALT2, ULK2, SLC9A7, MEGF9, DERA, CHCHD2, ACOT7, LIPH, TAFA5, LINC00294, CDC25C,
UGT1A8, CDC42SE1, PPP1R3B, CWF19L2, PPAN, UNC5B, PLAT, MRPS11, MYDGF, SERPINB2, AP3S2, TUB, ZNF496, CKMT2, RRAGA, PAPOLA, RIIAD1, DAP3, COPS7A, WDR19, MX1, ALPK2, APOO, SOD3, PNP,
POU2F2, GMPR2, ZWINT, NPM3, BTK, FUT9, DNAJC7, NFU1, IL1R2, PDE7B, ACSL1, PDIA5, HERC6, GABRA2, C6orf136, CHAF1B, SLC6A10P, PAPSS1, GLIPR1L1, PRDM1, RSAD2, EPCAM, TMEFF2, DIO2, SWAP70,
HSBP1L1, KIF5A, ANKFY1, HRH3, KRT14, CCDC25, DYSF, GABRG2, PRP4K, PSAP, SP100, TBC1D17, IL13, DMRT3, SEMA4F, RAB33A, OPN4, SNRK, H3C7, MBD3, TNRC18, ABCA2, CD7, SPATA46, POLD1

Decreased expression (300):
TMEM68 RTRAF PODN MRPS23 CEP70 H4C3 OR5M10 COG6 CHRDL2 TMEM89 MSLN RASGEF1B GATAD1 RAB11FIP3 FHIP2B CLCN1 SLCO2B1 TMEM126A DDX47 ADAMTS15 EDN3 RFNG STYXL1 STT3B C20orf141
XBP1 PLXNA1 CASKIN1 FSD1 MID1 ACSL6 YTHDF1 ZFAND3 FSHR CCDC85A ARL2 NDST3 ACYP1 DEPP1 NTF3 DCAKD DCUN1D5 UBE2N OSBPL10 ZNF239 TRPM2 LRP1 UBE2D4 EFCAB6 EXOSC1
CDC34 PLEKHF1 ACY1 TMC4 CARD6 AQP1 DOCK9 AAMDC GPR155 TBX21 KRTAP1-5 NMT1 ASCL2 DHRS13 H3C4 DAPP1 LHFPL4 HSD11B2 FOXN3-AS1 CRTAC1 NXT2 CCNY ATXN7L2 UBL5 ILK
CHUK EIF2B4 CAMK4 NXF1 CMTM5 MYO5B BCL2L12 GABRB3 GALNT6 ALAD FBXO31 USP16 MPST RAB4A PTP4A1 OR8J3 LPIN2 OR4A5 RP2 FGL1 SBSN PGLYRP3 LOC401176 LONRF1 CYC1
ARHGEF5 CDH19 EEF2K NHLRC2 SLC9A5 HEG1 HOMER2 LILRB4 ANKRD40 GCAT CRYBG2 TMEM204 FANCM MEDAG MAIP1 BANF1 GLIS1 VGLL3 AKAP14 GUCY2C ZFP37 GSTT1 MGRN1 ATL1 EBF3
WBP2NL MARCHF5 FNDC8 ZNF384 ALDH1L2 POM121L9P AASS RNF167 GSK3A STARD4 C2CD4A TCERG1 ACOT12 GNG2 UCN2 SMG9 UBE2G2 HINT1 PPP1R3F RFFL PMS2 WSCD2 GAFA1 DCST1 ARHGAP19
SERPINB11 EHF PSIP1 CCHCR1 MAPKAPK2 SYT10 NETO1 CYTL1 CHCHD10 RDX RBL1 SELENOH MAPKAPK5-AS1 ZNF20 SEC22A ST6GALNAC2 FBXO32 SLCO6A1 RIT1 FSIP2 LOC100147773 BOLA3 STXBP4 GEMIN8 GRM1
KLK12 FAM53C KLF4 TDRD6 TUBB2A DNAJC8 SLFN5 ZNF778 CHRM5 JAZF1 SCGB1C1 ANKRD13A ARMC12 PLA2G4F ARL16 ANKS6 STAP1 LOC149373 RNF170 GFRA4 EPHA3 ZFYVE19 PF4 HSD17B2 RAB34
RPS20 TIMMDC1 FAM24A GADD45GIP1 ADM2 BAD RIMBP3 SCNN1B TEX9 KPNA5 GPR153 MUC13 PPARGC1B GPRC6A PITHD1 AIF1 INGX TRPM5 UMOD MSH5 PEPD CRELD2 SF3A3 STRC ARFGAP2
SPATA21 PCYT2 PPP1R13L HRAS DES TAMALIN PYROXD2 LOC338963 PKIA CES5A PSRC1 ETV6 ISX PSEN2 NUDT1 NEO1 GCNT3 BEGAIN BBOF1 TBC1D19 ZFP62 ZNF251 PCSK5 HS3ST3B1 SNTG1
ZNF197 ART5 CNOT6L FOXP2 PHKA1 KIR3DL1 C1orf226 SSR1 RUSC2 TFDP2 TOX PEX12 PPP1CC CELA2B YIPF4 GIMAP2 CIMAP1C PTPA CPT1A VAV1 CABP5 SLC38A3 CLK4 VTI1A PPP6R2
ACTL7B GALT ARAP1 CFAP47 PRMT1 LBX2 MAST4 FRMD4B LNPK CRABP2 SHMT2 SHISA5 RAB1B SYBU HTR1F AGPAT2 MARS1 OTC PCSK7 PLA2G7 DAGLA FTMT ACTL6B FMC1 ASB9
